Set: CRCGN017_MCF10A.TP53.M_24H:F04
Species: Homo sapiens
Database: Harmonizome dataset Carcinogenome Chemical Perturbation Carcinogenicity Signatures
Description: c.i. acid red 114 101.47 um perturbation at 24 h in MCF10A.TP53.M (Carcinogenome)
Set type: small molecule perturbation
Association: gene-small molecule perturbation associations by differential expression of gene following small molecule perturbation
Measurement: gene expression by L1000 assay

Increased expression (26):
- ALDOC (aldolase, fructose-bisphosphate C)
- ADO (2-aminoethanethiol dioxygenase)
- FKBP14 (FKBP prolyl isomerase 14)
- TCFL5 (transcription factor like 5)
- KLHDC2 (kelch domain containing 2)
- AGR2 (anterior gradient 2, protein disulphide isomerase family member)
- FSCN1 (fascin actin-bundling protein 1)
- COMP (cartilage oligomeric matrix protein)
- SPAG7 (sperm associated antigen 7)
- EXTL2 (exostosin like glycosyltransferase 2)
- HMGA2 (high mobility group AT-hook 2)
- PTPRZ1 (protein tyrosine phosphatase receptor type Z1)
- EMP3 (epithelial membrane protein 3 (MAM blood group))
- ZC3H12A (zinc finger CCCH-type containing 12A)
- CSF2 (colony stimulating factor 2)
- SPG11 (SPG11 vesicle trafficking associated, spatacsin)
- PRAF2 (PRA1 domain family member 2)
- GALE (UDP-galactose-4-epimerase)
- TTC38 (tetratricopeptide repeat domain 38)
- MICALL1 (MICAL like 1)
- CASP10 (caspase 10)
- GSAP (gamma-secretase activating protein)
- TTLL1 (TTL family tubulin polyglutamylase complex subunit L1)
- CD70 (CD70 molecule)
- PRR7 (proline rich 7, synaptic)
- ZNF518A (zinc finger protein 518A)

Decreased expression (30):
- TEX10 (testis expressed 10)
- INPP4B (inositol polyphosphate-4-phosphatase type II B)
- ITGAE (integrin subunit alpha E)
- P2RX5 (purinergic receptor P2X 5)
- TXNRD1 (thioredoxin reductase 1)
- PRR15L (proline rich 15 like)
- HERC6 (HECT and RLD domain containing E3 ubiquitin protein ligase family member 6)
- YAF2 (YY1 associated factor 2)
- ELAC2 (elaC ribonuclease Z 2)
- DNAJC15 (DnaJ heat shock protein family (Hsp40) member C15)
- ATF5 (activating transcription factor 5)
- RPN1 (ribophorin I)
- EPCAM (epithelial cell adhesion molecule)
- TACC2 (transforming acidic coiled-coil containing protein 2)
- RAB25 (RAB25, member RAS oncogene family)
- C1QBP (complement C1q binding protein)
- EBNA1BP2 (EBNA1 binding protein 2)
- CDK7 (cyclin dependent kinase 7)
- CCNC (cyclin C)
- SEC61B (SEC61 translocon subunit beta)
- KCTD9 (potassium channel tetramerization domain containing 9)
- PSME2 (proteasome activator subunit 2)
- RIPPLY2-CYB5R4 (RIPPLY2-CYB5R4 readthrough)
- CCL19 (C-C motif chemokine ligand 19)
- GTPBP8 (GTP binding protein 8)
- LAMP5 (lysosome associated membrane protein 5)
- SYBU (syntabulin)
- GOLT1B (golgi transport 1B)
- GMIP (GEM interacting protein)
- SYNE2 (spectrin repeat containing nuclear envelope protein 2)
